Vemurafenib_NCI-H661
Homo sapiens, Harmonizome dataset Tahoe Therapeutics Tahoe 100M Perturbation Atlas

Vemurafenib perturbation in NCI-H661 cell line (Tahoe Therapeutics)

Set type: drug perturbation
Association: gene-drug perturbation associations by differential expression of gene following drug perturbation
Measurement: gene expression by RNA-seq

Increased expression (100):
- COL11A1 (collagen type XI alpha 1 chain)
- ERBB4 (erb-b2 receptor tyrosine kinase 4)
- CDH10 (cadherin 10)
- CDH6 (cadherin 6)
- CADM2 (cell adhesion molecule 2)
- IMMP2L (inner mitochondrial membrane peptidase subunit 2)
- PCLO (piccolo presynaptic cytomatrix protein)
- HS3ST5 (heparan sulfate-glucosamine 3-sulfotransferase 5)
- CTNNA2 (catenin alpha 2)
- LRRC4C (leucine rich repeat containing 4C)
- TENM3 (teneurin transmembrane protein 3)
- PCDH9 (protocadherin 9)
- ADGRV1 (adhesion G protein-coupled receptor V1)
- FOXP2 (forkhead box P2)
- ADGRL2 (adhesion G protein-coupled receptor L2)
- RBMS3 (RNA binding motif single stranded interacting protein 3)
- SEMA3C (semaphorin 3C)
- SLIT2 (slit guidance ligand 2)
- CTNNA3 (catenin alpha 3)
- CDH19 (cadherin 19)
- DOCK5 (dedicator of cytokinesis 5)
- COL5A2 (collagen type V alpha 2 chain)
- NTM (neurotrimin)
- HDAC9 (histone deacetylase 9)
- SAMD4A (sterile alpha motif domain containing 4A)
- HCN1 (hyperpolarization activated cyclic nucleotide gated potassium channel 1)
- PARD3B (par-3 family cell polarity regulator beta)
- RAD51B (RAD51 paralog B)
- FNDC3B (fibronectin type III domain containing 3B)
- ANK2 (ankyrin 2)
- UACA (uveal autoantigen with coiled-coil domains and ankyrin repeats)
- NCAM2 (neural cell adhesion molecule 2)
- ZEB2 (zinc finger E-box binding homeobox 2)
- TAS2R14 (taste 2 receptor member 14)
- MED13L (mediator complex subunit 13L)
- PDE4D (phosphodiesterase 4D)
- GALNTL6 (polypeptide N-acetylgalactosaminyltransferase like 6)
- JMJD1C (jumonji domain containing 1C)
- DST (dystonin)
- RASAL2 (RAS protein activator like 2)
- TTC28 (tetratricopeptide repeat domain 28)
- CSMD3 (CUB and Sushi multiple domains 3)
- TNRC6B (trinucleotide repeat containing adaptor 6B)
- SEMA3A (semaphorin 3A)
- MAML2 (mastermind like transcriptional coactivator 2)
- NEBL (nebulette)
- GBE1 (1,4-alpha-glucan branching enzyme 1)
- USP9X (ubiquitin specific peptidase 9 X-linked)
- RAPGEF2 (Rap guanine nucleotide exchange factor 2)
- SYT1 (synaptotagmin 1)
- ANKRD33B (ankyrin repeat domain 33B)
- PHIP (PHIP subunit of CUL4-Ring ligase complex)
- HS6ST2 (heparan sulfate 6-O-sulfotransferase 2)
- HMGA2 (high mobility group AT-hook 2)
- PRTG (protogenin)
- RALGAPA1 (Ral GTPase activating protein catalytic subunit alpha 1)
- TRAK1 (trafficking kinesin protein 1)
- GREB1L (GREB1 like retinoic acid receptor coactivator)
- BMPR2 (bone morphogenetic protein receptor type 2)
- USP34 (ubiquitin specific peptidase 34)
- ROBO1 (roundabout guidance receptor 1)
- BMPR1A (bone morphogenetic protein receptor type 1A)
- GARRE1 (granule associated Rac and RHOG effector 1)
- TMTC2 (transmembrane O-mannosyltransferase targeting cadherins 2)
- SIPA1L1 (signal induced proliferation associated 1 like 1)
- GULP1 (GULP PTB domain containing engulfment adaptor 1)
- MED12L (mediator complex subunit 12L)
- SREBF2 (sterol regulatory element binding transcription factor 2)
- ZC3H12B (zinc finger CCCH-type containing 12B)
- NHSL1 (NHS like 1)
- ATXN1 (ataxin 1)
- DSCAM (DS cell adhesion molecule)
- RCOR1 (REST corepressor 1)
- INTS6 (integrator complex subunit 6)
- GSE1 (Gse1 coiled-coil protein)
- ADGRL3 (adhesion G protein-coupled receptor L3)
- RBM20 (RNA binding motif protein 20)
- VPS13B (vacuolar protein sorting 13 homolog B)
- SMYD3 (SET and MYND domain containing 3)
- MPG (N-methylpurine DNA glycosylase)
- PRELID2 (PRELI domain containing 2)
- ZNF638 (zinc finger protein 638)
- SRRM2 (serine/arginine repetitive matrix 2)
- DMD (dystrophin)
- SIPA1L3 (signal induced proliferation associated 1 like 3)
- MEIS2 (Meis homeobox 2)
- CUX1 (cut like homeobox 1)
- HIVEP2 (HIVEP zinc finger 2)
- CLIC4 (CLIC family member 4)
- CCDC102B (coiled-coil domain containing 102B)
- TJP1 (tight junction protein 1)
- DOK6 (docking protein 6)
- TRPS1 (transcriptional repressor GATA binding 1)
- ZBTB20 (zinc finger and BTB domain containing 20)
- RABGAP1L (RAB GTPase activating protein 1 like)
- PRKD1 (protein kinase D1)
- PCDH7 (protocadherin 7)
- CSRNP3 (cysteine and serine rich nuclear protein 3)
- PLPP1 (phospholipid phosphatase 1)
- HMCN1 (hemicentin 1)

Decreased expression (100):
HSP90AB1 VIM PTMA HSPD1 HNRNPA2B1 PABPC1 NPM1 TOP2A NUCKS1 TMSB4X TSC22D2 HSP90AA1 ATP5F1B ITGB1 HNRNPU MKI67 CENPF POTEF PRKDC YBX1 HSP90B1 RTN4 TAF1D ARL6IP1 NAP1L1
RPS16 H1-4 RPS6 SFRP4 HSPA5 TPX2 FXR1 HNRNPM RHEB NOP58 SRP54 YES1 HNRNPH1 SET ZNF292 PDCD5 GAPDH CLTC ANXA2 PFN1 RPS2 KIF4A VAPA HNRNPK UBR5
CCT5 YWHAZ RPS8 PAICS CKAP5 RPS12 HMGB2 RBM25 RPL19 ADAM9 NAMPT USP3 SF3B2 HNRNPA1 CCT6A ERO1A TPM3 CALM2 ANLN QKI SMC4 MATR3 PCBP2 YWHAB YWHAE
KPNB1 LDHB ZC3H15 RAD21 RPLP1 DNAJC5 EIF4G1 MYL12B CENPE CANX NUSAP1 HNRNPH3 CSDE1 HNRNPA3 ANXA1 FIP1L1 SLC25A5 HNRNPD RPL7 SERBP1 RPL6 UBE2D3 CAPN2 EMP1 EIF4A1
